Gene list: BRD-K28653463
Species: Homo sapiens
Database: Harmonizome dataset LINCS L1000 CMAP Chemical Perturbation Consensus Signatures
Set type: small molecule perturbation
Association: gene-small molecule associations by differential expression of gene following small molecule perturbation
Measurement: gene expression by L1000 assay

Increased expression (238):
EPHA2, CSF3R, RRP1B, IFNA10, HMGB1, ARHGAP1, MACROH2A1, MCM3, IKZF3, SRRM1, HK1, GNAS, WDR74, GDF15, MDH2, SCRN1, SLC7A1, PUM3, SIRAL2, KANK1, KRT6A, LARP1, SYN3, FOCAD, MNDA,
SRM, GGA1, FARP1, CAPN1, CAMSAP1, ALPG, RRAGA, SPTBN5, PKD1P1, S100A11, H2AX, IL2RB, RPN2, AKR1B1, TRPM2, GSPT1, CELF1, PSME3, FAM120A, ACSL6, DNAAF5, KCNA3, DNAJC11, REEP2, ILF3,
BCL11A, NOL9, KCNAB2, SSRP1, PIK3CD, KCND1, PRMT5, CPNE7, MYO10, CDK2AP1, CYFIP1, SLC22A3, KCNB1, S100A10, HMBS, DYSF, LAG3, GALNT14, KCND3, ATF7IP, CPSF1, OSBPL10, SLC7A5, RGSL1, IRF6,
PPM1F, IFNA4, NUP133, CDIP1, TPM2, AEN, RFPL2, GMPR2, ENO1, GGA3, ATP1B3, RNPEP, CUL4A, UBR4, PTBP1, EREG, RASGRP3, CDC16, LDHB, SOX15, TCF20, NUP155, NAA50, FGR, GALE,
ST3GAL6, RSU1, FAU, KLHL21, AARS1, NPIPA1, POLDIP3, RIC8A, P4HA2, ARHGEF12, FOXE3, NME1, RAB15, SHFL, SPRR1B, RAB3B, RABGGTA, UBE2Q1, TFDP1, PNOC, UCP1, AP3B2, RPS28, CSNK2A1, PYCR1,
APBB1IP, CYP26A1, RAB25, ZNF34, HIGD2A, RECQL4, TADA2A, CSNK2B, NPLOC4, MCM10, GRM8, REXO2, TARDBP, POU4F2, IFNB1, FAM168A, RCL1, EIF3D, DESI1, MFN2, IFNA14, TAB1, PACC1, CRMP1, PARD3,
GCN1, GCLC, ZC3H4, PGD, DPAGT1, MEN1, CD33, ASMTL, ILK, MMP27, INCENP, SLC4A1, NOTCH4, GPR75, GPR4, LINC00339, UBAP2, IFFO1, HMGXB3, JHY, ANXA1, CLUH, SPTA1, RPAP1, PRF1,
ANP32A, FLII, HDGF, NSUN5, CACNA1C, TRIP12, GTF2IRD1, MRPS2, NOC2L, HTR2C, TESMIN, SLITRK2, TMCC2, FCN1, YBX1, SMG5, RASL12, REC8, EML3, EPB41, CCT2, MARS1, GPR3, ACTN1, DBN1,
NID1, KRT13, PPP1R14B, LRRC59, ARIH2, CD37, AQR, ATIC, PSMB4, ZNF257, JCAD, CTNNBIP1, STAU1, LMAN1L, RERGL, RFX7, EVC, ZNF74, TBX21, STK24, NANOG, B4GALT5, RBCK1, POLR2L, KLF2,
AGPAT1, TSPOAP1, EPHX2, LASP1, CD207, NSMAF, PARP6, TLX1, S100A14, NOP10, MAPKAPK3, ADAM19, FOXK2

Decreased expression (203):
IRAK4, ARHGEF3, TMT1A, PAPSS2, C1GALT1C1, ACSF2, NCALD, PRKAG1, HFE, SDF2, ZNF14, BCL6, TM2D3, ICAM1, CLIC2, IFT20, PRMT7, PMCH, ACADS, MCUR1, GCFC2, FAM149B1, ARID4B, SLC10A3, MIS12,
PTPN21, TTC23, LZTFL1, RAB33A, TBC1D15, LMBRD1, ENPP2, EMC6, CFH, PTPN2, DERL2, VEZF1, CX3CL1, SLC17A5, GPR173, ZNF212, VCPKMT, MXD4, GDPD2, P2RX4, SLIT2, ZNF428, AMH, PRKAA1, CXCL13,
SEC24C, ZNF785, ZIC1, B9D2, SLC19A2, RPL23A, KLHL27, PRPS1, CARHSP1, GCC2, FBXO21, GATC, LY96, TWIST1, CASP6, CD55, FPGT, HCCS, PQBP1, CRTC1, FEZ2, COX11, BEGAIN, ICAM3, AGA,
ARMCX3, MBTPS1, HADHA, PCDHB11, ATXN3, RPS15A, SLC39A8, PMVK, TMUB2, ZNF652, IL6, ZNF222, CHAT, BDH2, RPS18, SREK1IP1, SIVA1, DHX40, ACKR3, ANGEL2, SULT1A1, SFT2D2, BIRC3, MRPL52, FZR1,
FMR1, STX2, RAB21, TMEM267, LIPT1, CNOT8, TNFAIP1, CAMLG, FARS2, CLN5, SOX5, DNASE1L2, SAYSD1, PCDHA5, CFDP1, TEFM, FAM3A, STK17A, PACS2, CGA, PRPS2, TOM1L1, RPS15, TUSC3, SPTBN4,
TMEM187, SLC33A1, CCL13, PPP2R5A, PRDM13, BTNL3, PSMD10, LAGE3, CSTF2T, IBA57, AAGAB, SPC25, ACTR10, PCMT1, LYRM9, ACTR6, CENPI, TBC1D19, ZNF586, ETAA1, MBIP, DHTKD1, SLC26A2, FGF18, RNF170,
SEC22A, NVL, DNALI1, TMBIM4, DARS2, DNAJC22, PIK3CA, BTD, MTRF1, SDHAF1, GMFB, CHMP1B, LAPTM4A, FZD8, EXOG, TNKS2, HSPA4L, MEAF6, DNAJC12, TIMM17A, BNIP3L, HBP1, RMDN1, FKBP14, ZNF839,
ERAP1, HMGCL, AHR, SLC7A2, FRG1, CLEC3B, ZNF614, PRG4, DMAC2L, SAR1B, ALDH6A1, FBP1, EN2, MOSPD2, TMEM106C, STX18, NAT1, DLST, IER3IP1, PLXNA3, PTGER4, IGFLR1, PGRMC1, CRIPT, AHI1,
KLHL36, KLHL7, IGF2BP3
